Organism: Homo sapiens
Source: Enrichr library RummaGEO DrugPerturbations 2025
Set type: genes differentially expressed after treatment with a drug or compound
Resource: https://rummageo.com/

Up-regulated or higher (909):
NANOS1 MORN1 PIGQ ARTN AMBP KIAA1549L OR2T10 CHD3 SFT2D1 MINDY4 PCNT FKBP4 TP53TG5 EPC1 ELMOD3 GOLGA8F AHCYL2 AP4S1 ETNK2 CCDC66 IL17RB POPDC2 LZTR1 ZNF37A CX3CL1
CFP SLC10A5 SNCG NFKB2 ID2 ITFG2 PCDHGA6 ING5 CRELD2 CCDC24 YIPF4 TBCK TBXAS1 DMXL2 TMOD1 ARHGAP10 ATP10D FCER2 TRAF1 ITGA1 ARID5A ZNF518A SLC7A7 NTRK2 CSF2RB
RBM19 TAS2R38 TRAF3 MAVS NR0B2 SZT2 DDX39A PGLYRP4 KIAA0753 CARD8 RBM45 GCGR JADE1 GLCE TMOD2 ZNF302 MAPK8 MLKL NPL ADI1 ZNF638 COQ9 TRIO SUGT1 KRCC1
TRIM55 TTR ABCC4 CEP164 NEURL4 PLPP5 TRPM7 MOSPD2 GOSR1 TSEN2 SLC2A5 NT5C2 CREB3L1 PLAGL1 NDOR1 RFXAP FILIP1 DEPP1 SLC25A12 TBC1D2B PRR18 ZNF614 PCF11 CHRNA6 IL6ST
VAV2 NOL4L BATF3 ABCA3 SYN1 ZNF80 FCRL3 GAB3 HHAT ZNF267 FSTL3 NRG2 RIPOR2 ANKRD29 GPRC5B PBLD ZBTB40 STEEP1 ETFDH STX2 THEM4 FLVCR1 ABCA6 IL13 GTF2IRD2B
ZNF287 AMZ1 PSMD6 HSPA1A HS6ST1 DNTTIP2 PCDHGB7 CD80 ITPKB ZAP70 SMG5 HSPH1 FRK KHDC4 SRRT SYNPO CR1 ANAPC7 ICE1 NBEAL2 TTYH2 SLC25A37 DZIP3 CYB5D1 VCAM1
WDR19 UBAP2L SSBP3 AMY2B NFRKB FTL HMOX1 WDR4 TLR6 EPHX1 RBL1 CCL17 MYO18B CFAP410 DGLUCY INTS3 NDUFA5 ISLR FOSB SLC4A8 SLC6A9 OR2I1 RBM39 HSPB6 UBTF
TLL2 NQO1 ZC3H12D XAF1 NCCRP1 DNAJA3 PMM2 BCLAF1 PXMP2 INSIG1 SLC26A9 ZBED3 RXRA CASP1 SLC67A2 PTGIR NCOA5 RASGRP3 MTRF1 PRPSAP1 PPARGC1B SFXN2 DTWD1 EIF5 CDC42BPB
COL24A1 SF3B1 ASPSCR1 TPMT NLRP3 BLNK C1QTNF12 TOP3B CSRNP3 AFAP1L2 RFX5 FRMPD1 ZFYVE26 POGLUT1 SRGAP1 PPM1L CYBRD1 PLXDC2 HERC2 RAD51C BTBD19 ZNF785 BRD8 IL3RA UFD1
VANGL2 QTRT1 C14orf132 BRPF3 TLE4 PARP14 PABPC1L2A SLC25A46 UPF2 DEPDC5 ZP3 TBC1D4 ZNF326 SPOCK2 MFAP5 NOL9 OGDHL GPATCH1 ZDHHC6 KCNH8 FKRP INPP1 ZNF658 POU2AF1 ZFHX2
HEATR4 SERPINB8 DNAJA4 TNFSF15 ASPA ZNF469 PXDNL TOGARAM1 MAPKAPK5 SMARCA1 WDR11 RBM14-RBM4 PRKAR2B TELO2 ADCY1 HEPH TMEM255B CCAR1 IRS2 ARMCX5 OSCAR COQ8A KLF6 GSTP1 PCDHGA5
CTBP2 ARL17B AGBL3 ERCC3 PCDH11Y CLIC2 PCDHGA9 CEND1 UPB1 GCLC ZNF544 CERS4 SGMS1 SNN KYNU PIGV TNIP3 ATXN7L2 TRAPPC10 CFLAR CLSTN1 ARNT2 TFPI2 FASTKD1 FREM1
PCDHGB3 PTRH2 CFAP44 MST1R IL15 SLC7A11 TIMMDC1 ATP2B4 FLNB AQP9 PCDHGA11 BATF SFPQ NLRP10 CASTOR2 PCDHA3 SLC9A9 SYNGAP1 EMX1 SLK ZNF587 MAP3K8 FOXE1 RNF180 CHKA
RCN1 HDGFL3 TLR5 FILIP1L MIIP LRP8 DNAJC2 IKBKE DMAP1 PLEKHG1 EPHA4 TFCP2 MEGF8 UNKL ZNF829 PLD2 FERMT1 RPAP2 U2AF1 TSPAN11 NBPF14 SLCO5A1 KCNH1 HDAC6 HECTD4
XIRP1 RRAGB TYW3 DEFB4B UBE3B RGS14 RABIF FASN ALPK2 ZNF207 TP53INP1 ROBO1 MTG1 ALG5 FUS ACKR3 FCGR2B KCNC4 DENND3 RAB29 SULT1A3 TMEM50B ECHDC2 ERVK3-1 BDH1
APOD DOCK10 TTC21A ZFP62 NLRP2B UBXN2B CYP4V2 PMEPA1 SPOUT1 NOP56 RASSF6 DNAI4 KRR1 GATA3 TLR10 CCDC141 ANKRD26 SMC6 MMD GSTM4 LRCH3 CLDN18 CHRNA1 NAGK PIGG
PDGFRA COLEC11 HLF ANKRD33B ALOX5AP SCLY BCAS1 DOK4 ZNF696 GORAB USP8 KL ITPK1 AP1G2 CROT RBM28 TNFRSF11B SLC5A6 PRDM2 FGFRL1 ICOSLG VCAN C5AR1 DNAJB12 SPINK7
NLRP2 IL13RA1 MESP2 CCDC42 PRSS51 FAM13B GORASP1 RRP9 RNF123 KIF26B RND1 ARSD CRYZL2P-SEC16B ZNF808 KDM2B MX2 FAM161B SLC35E3 MREG EHD3 IL1R1 GPS2 DPH2 POTEM MUC15
TRMT13 MS4A7 SRRM2 MGLL DOCK9 RECQL5 CYP4F12 BMP2K ARIH2 USP54 SNCAIP HERC6 EMG1 TCTN1 LRIG3 ZYG11A SLC45A3 SLC9A7 CD86 ADH1A PCBD2 LRRC49 CYB5R1 WDR48 PINX1
MOCOS F5 WDR73 KDELR2 SEMA4C CDC16 TCTA CWC25 PRDM11 MALT1 CRMP1 FAM111B FSD1L MEST TTLL4 ZNF557 TCFL5 CDH11 DHX34 DMKN KALRN DRC9 PLXNC1 TMT1A MEGF11
PPP4R1 SSTR2 NOC3L SLC2A6 ELAC1 PCDHGA10 PMPCB NR6A1 LARS1 RPS27L FAM76B F13A1 OGA MYB NHSL2 OSBPL7 CPT1A CIITA PTK7 IFT74 SIN3B TIMM23B TRIM31 CLVS1 ATF4
ANKRD13C USP36 TRPA1 ETV3 ACHE ZNF738 ZNF75A WASHC2A GALNT6 PRRT3 ANK3 GABRD SLC7A6 CCL19 METTL22 MAP3K14 LHFPL2 TRAPPC12 CATIP CBLN2 HAMP KIF27 CD163L1 CLRN1 KATNIP
HCN4 ANKLE2 SPIC KSR1 TRMO MARVELD2 KRT7 CLN3 ATP2B1 TRRAP ZMIZ2 SLC6A17 BNIP5 OR2V1 HSP90B1 C8G TTPAL CCDC33 METTL17 STK36 PIK3CA SPATA31G1 DNM1 A3GALT2 KCNH4
MAB21L3 VASH2 HMGN2 TMEM72 TRIM35 OCLN CHDH SNRNP48 EPM2AIP1 LYSMD2 COX20 MT1F ZNF431 PILRA RNF207 EML5 ANK1 DSG3 USP20 ZNF813 TNFRSF25 BCS1L SLC7A2 TMEM138 UBE2A
MUC12 ARHGAP29 CXCL3 FOXI3 SPIN3 GPAM CDC42EP4 MTERF4 AKT1S1 VPS29 MARCKSL1 PTGR3 CEP135 ATP1B1 NRXN2 PRPF3 ALDH1A2 STK39 GBP4 CD84 ADAMDEC1 SH3TC1 COL1A1 RASSF4 PLIN2
HHIPL1 ACVR1 RELB SMIM8 TDRD12 ATF5 DCAF8 TRMU TPGS1 ZNF611 CAMK1D IL23A CD200 TTBK1 VPS52 ABCC3 UPF3B FMNL3 ZNF878 IKZF1 NOP58 CD19 RAD51D COL19A1 ELOVL7
LHX2 OR2T2 IFIT3 OCA2 NIT2 HMGN3 XPO1 MBOAT2 IFNAR2 MED17 PEA15 PCSK7 PPARD MPC1 SMG9 PTGER4 CYB561 AFAP1 BZW1 SMARCA2 ICA1L DMD CRELD1 KCNMB1 PIGW
USP40 NOTCH1 KMT2A RPP40 VNN1 NAA35 COQ4 THOC5 RIPOR3 CD40 CYB561D1 KIAA1217 ACADSB CHAC1 DRC8 MDK TMCC2 KATNAL1 FAM43A ANGEL2 AXIN2 AVPR1A CADM3 EFNA1 OGG1
TIGAR OR2V2 ZC3H14 LRRC8C STAG3 CCL22 JPH4 HMSD TP53INP2 TTF2 ANO3 MFAP2 BEND3 CC2D1B CASZ1 ZNF605 OXTR EFCAB6 OGFRL1 SYS1 SACK1H PRKCSH CGN CLDN16 DHDDS
ADTRP ORC4 TMEM178B ZNF81 ACADVL DDR2 FLAD1 CLEC4A IRF9 CFAP57 ZNF891 FBN2 ZNF707 NAV2 FLVCR2 CD274 UNC13B ZNF496 TPO ACKR1 FAN1 GHRL PECAM1 CRYZ BMF
ERICH3 MROH1 LONP1 RPGRIP1L ZNF512 RFFL BTN2A2 SECISBP2L MYRIP PRRX1 CXCL10 WASHC3 ZNF383 ZNF480 PAQR3 ATP6V0A2 RING1 FBXL15 C3orf62 CSKMT GLYATL1B OSGEP CILK1 SLC3A1 TEKT4
CPNE9 STARD13 MACO1 EHBP1 SMYD4 TYK2 DNAI2 GPAT4 CFL2 SLC9A2 ZDHHC14 EZH1 MACF1 MAP9 FZD7 CARMIL2 DUSP28 NUP42 SPRYD4 GOLGA8G TSPAN12 TMEM267 HEY1 TSPAN15 ANKRD22
SLC2A9 CLN5 STRA6 BBS1 ADGRV1 NEDD9 PLCE1 STAT6 OR2T11 UBP1 SLCO2B1 EVC ETV6 SEC22C CCDC78 SEC11C BHLHE22 TMEM150A PIR CACNA1E TP53BP2 NFKBIA TSPYL5 PIKFYVE KCNJ14
UBD AUTS2 CARS2 ITGB8 THEMIS ZNF33B PKHD1 LYPLAL1 TIRAP SEZ6 CCDC28B THSD7A ZNF606 ACTR3C CYS1 ZBTB5 TNFRSF8 RTTN MAPKBP1 GPR132 PLA2G4C PFN2 CDAN1 AMPD3 PLXNB1
PLXNA1 ZNF346 SUGP2 ABCA4 ZNF33A RASSF9 DLK2 TESPA1 TMEM170B HGSNAT DDX27 PSEN2 ZNF554 ZNF629 SRSF6 DENND5A PDE4B GABRA5 TUG1 ZG16 COG3 ACTR8 IL7 KRT16 GALNT15
CRACR2A DPP9 TNFAIP2 TBC1D30 AICDA PISD CEP85 CHST15 ZNF778 LY75-CD302 WASHC2C MIGA2 SLC1A1 LTB MARCO SPNS2 ANAPC2 DNAJC11 NEURL3 TMED7-TICAM2 MTMR4 PSIP1 PDE4DIP BEND6 IGF1R
PLEK CIAO3 MED22 NCF2 CCR8 CCR7 DDX5 SCN11A OLFML2A

Down-regulated or lower (520):
GLDC H2BC15 TOP2A SEMG1 RNASET2 CXCR3 ABCB10 PLEKHA8 SOX18 TGOLN2 PRPS2 ARHGEF5 PICALM H4C15 TRIM29 TPM4 PHACTR1 NAMPT F2R SLC39A8 MXI1 ZMIZ1 XK FOXN3 CCL1
AK4 ARHGAP9 PPP1R13L ISG20 CORO1A SCN3A RAB30 EVI2A CCSAP SSTR3 SPRY2 ITPR2 PLOD2 ARAP2 GPR18 DPY19L2 TXNIP LNPK CCNB1IP1 KCTD12 BNIP3L MYL12A H1-5 P4HA1 CCL4
TPD52 UBA6 PDCD1 PCBP3 PHTF2 PI4K2B DGKI LPP ATP13A3 H1-4 ADGRG5 C21orf91 CNN2 SERPINB9 ERO1A RPL27A SLC16A3 SAMD5 CBFB DUSP2 LZTS1 MIB1 PTEN C4A CD93
ASPM ATL1 TMTC3 GDNF IL2RA VGLL4 KLF9 CEMIP2 CHI3L2 AGRN EML1 SLC6A20 TEP1 PLD3 OAS1 UBE2K TLR7 LINGO1 BTN3A3 MAPK13 DRAM2 CHSY1 MRPS27 PHF20 SNAPC3
CXorf38 RNF213 H2BC4 IL12RB2 BCL2L11 PCDH10 IL9R CD6 SGMS2 CD53 ACSL3 CNOT6L GBP2 BTG2 SEL1L3 MAD2L1 IFITM1 EGR3 MAPK10 ALDH1L1 CCNI2 PKP4 ENDOD1 IFI16 GATM
IGF2R PLEKHA2 SLC2A3 VAV1 FABP5 IPO7 ITGA4 LRP2 RND3 CREB5 MCTP1 TREM1 ATP11B SLC4A7 PLEKHH3 TMED4 BNIP3 KIF3A LDLRAD4 ENTPD1 CDCA2 SLC25A17 ENO1 STRBP CDHR1
HDAC9 IFI6 ZNF160 OLAH CT45A10 MIDEAS B2M RIMS2 H2AZ1 ZNRF2 HECA CA9 EID1 S100A9 CARNMT1 GAPDH LPAR5 SLC31A1 VEGFA PGF USP25 AKAP6 TMX1 TMC8 GPR15LG
REEP3 NPR1 HLA-E EGLN3 CD226 ANP32E CD38 HNRNPC SNTB1 MICAL2 ITGB2 COG6 NT5C3A LMO4 MYH10 ITGB7 ZNF654 SEC62 APOL6 CDK1 EVL ETHE1 MAGT1 DUSP19 LEPROT
GINS1 SNX9 TMTC1 RNF144A PECR CCL4L2 MAN1A1 RASSF3 PRKD3 KIF11 FAM8A1 ADD3 CCL5 ARHGAP19 PGK1 TNF STARD4 MTUS1 NR4A2 IRAG2 MYO1E NKG7 SRGAP2C CD48 HILPDA
SYNGR3 ZFP36L1 NIPA1 C12orf75 SLPI L3MBTL3 CD164 C1GALT1 LRRFIP1 CD99 SLC25A30 KIF21B H3-3B LOC112694756 SYTL3 FCMR CD3E EGLN1 PHEX SRRM1 MSR1 KIF23 CDKN1B SP140 PAIP2B
CTSZ DNAJC1 SIAE PEX5L P2RY1 NRGN RNF24 HS2ST1 PBX3 PTPRD CD28 STAT2 SEMA4D SH2D3C MCTP2 HMGCR ATP7A TEAD1 CPXM2 BTN3A1 PTPN12 SLC43A3 NRCAM PLA1A MICB
PDLIM1 SERPINI1 TREML4 HOOK2 PPP2R2A GAA MIOS RGS2 AP3S1 RNF227 RAD54L GFI1 HCST PSD3 EGR2 CDK5R1 SMCHD1 MNDA EYA3 COTL1 PGAM4 ANXA1 PALM2AKAP2 SERPINB2 SLC15A4
LRRK2 ITGAL LAG3 DYRK2 JAG2 GSTO1 EML4 H2BC17 RRAGD RIMKLA RHOBTB2 QPRT UBALD2 GRK6 MS4A4A TNFRSF18 MYCBP2 SEPTIN7 IGFBP3 INSIG2 ZNF395 IFNG DMXL1 PNRC1 RLF
RALGPS2 IVNS1ABP DCP2 SPOCK1 FAT4 CLDN1 BCHE FCRL5 PPFIBP1 NCAN IER2 AXL RNF103 CLEC1B TBX21 ZFP36 KLK1 GLCCI1 CTDSPL2 FAM117B CCL3 PLCL1 ZNF91 NUMB ARHGAP18
CAMK2D BCL11B ITM2B QSER1 EPSTI1 NAB2 GBP5 C4B CYRIA TNFSF4 ARID5B CERT1 KCNJ2 TAF4B GFOD1 UTRN SLC6A8 S100A4 TLCD3A FXYD6-FXYD2 SMOC2 SETBP1 MMP16 NDFIP1 GRK5
ABCB4 KLRD1 SLC12A6 CCL3L1 MZT1 ENOPH1 SREBF1 PFKFB4 SEMA7A PTPN6 CACNB4 AURKB MAP3K21 SCD SOCS3 ABLIM1 MTDH LINGO2 CCNG2 METTL3 GBA3 LIMS1 POGLUT3 ZNF292 HDIP1
TIPARP MEF2A GABRA4 CLDND1 FAM234B ERGIC1 DDIT4 RAP2C PIK3AP1 EXOC5 PTTG1 CYTIP SNX5 PGM1 PBK ARHGEF12 RPL21 EPHA3 SDE2 TNFRSF1B KIF2C CAB39 AZIN2 PER1 ZBED6
HSPA12A STAT1 CD7 CD69 TNNI1 DOCK5 ADAM10 PDE1C IRF8 ARPC5 STK17B SCOC MIMS1 TRPS1 MTHFD1L H2AC14 PHF13 H2AC11 HMGCS1 TXNDC5 NCOR2 IGF1 ARHGAP11A APELA NADK
PFKFB3 TET2 GBP1 E2F7 GCH1 RAP1B KYAT3 SFXN1 NIN PPME1 DNAH17 LAMC1 PIGR KCNMB3 VPS13C PDE10A ANP32B MACROD2 WDFY1 CCL25 NLGN4X ACADM LDHA CYFIP1 YES1
SOS1 IFI44 DSC3 PTPN11 ATP7B IRF1 EGR1 NID1 EDEM1 PROCR OXR1 ADGRG6 RAPGEF2 ACTG1 ITM2A CLEC2D HSPG2 DENND5B IFNLR1 ATP9A JAK2 BHLHE40 TMPRSS3 OAS3 NPDC1
DUSP3 PTPRCAP H1-3 TMOD3 BRWD3 XYLT1 PTPRC TPST2 SLC37A2 ZNF652 IDH2 DOK3 ZDHHC20 SEMA3A ABCD1 PPP2R2C WNT10A APOBEC3G IDI1 STX12

Gene set: GSE135030 11 V 10 FLUDARABINE HUMAN
Study: GSE135030
